SHROOM1
Homo sapiens, Harmonizome dataset CM4AI KOLF21J CRISPRi Gene Perturbation Atlas

shroom family member 1. SHROOM family members play diverse roles in the development of the nervous system and other tissues (Hagens et al., 2006 [PubMed 16615870]).[supplied by OMIM, Mar 2008] (NCBI Entrez Gene Database, 134549)

Set type: gene perturbation
Association: gene-gene perturbation associations by differential expression of gene A following perturbation of gene B
Measurement: gene expression by RNA-seq

Increased expression (184):
GPR75 TRIM31 TNMD B3GALT2 LRRN4CL EPN3 TMBIM1 GALNT9 CD5L OAZ3 NPPC WFDC9 LY86 COL9A2 RAB7B SLC2A5 RNASE6 PODNL1 SERPINB3 RHOJ KCNK2 SELPLG GAD2 SLFN11 DUXB
SLC6A19 ADGRE3 GPR52 SPAG8 AKR7L CHRNG UCN OR56A5 FOXA1 LRRC14B DLL4 MISP GPR101 POSTN RASSF6 TNFSF10 LILRB3 BMP5 OSR2 IL5RA GJB3 CNTNAP4 ZNF583 COL19A1 RGS21
PRG4 TRPA1 GATA6 ARL14EPL BDKRB1 PROX2 SIM1 GPR35 CLDN14 C2orf72 VSIR TBXT MINAR2 AJM1 TERB2 GNG5B CCR8 CCR3 TAS2R3 P2RY6 FPR2 LOC124909439 BPIFA2 RAB44 TUBA3C
OR6C4 AXDND1 ANXA13 CATSPER3 DMBX1 PGC MIA ZNF257 LSP1 EXOC3L4 RAMACL STAP1 WFDC1 WNT7B BARHL2 PRSS55 PPP1R14D KLK15 C5AR2 CARD6 EPO SLC7A4 EGR3 CLCA1 CCDC27
GBA3 GAL3ST2 ADAM2 BTNL9 SPANXC PIH1D2 EDN3 HAMP SULT2A1 GABRR2 SMR3B DMRTB1 CCDC152 CYP2W1 THEM5 OR10G3 RASA4 ZNF132 SLC17A1 CEACAM20 MROH2A WFDC13 EVI2A SLC36A2 HOXB3
OR52N5 MSMB RNASE9 FAIM2 AKR7A3 PSG8 LRRC15 TRIM7 MUC7 PNMA5 ADAP1 MMP12 RRH SPINT4 CASR SLC7A10 FAM162A MT1M PROX1 DOCK4 PADI3 GLRA2 MRPL55 RNF24 KCNE4
FETUB PRSS22 TMIGD3 DDA1 PLEKHO1 ARC VPS8 FAM9B ZNF43 WIPI2 ZNF821 ZNF485 RNF141 RNFT1 DPCD KLHL13 FCHO2 RPH3AL EGR1 ODAD2 PLSCR3 PTRH2 ISM1 GNB3 PTPN3
SCRN3 MAP3K5 RAB3IL1 PER3 EEF1E1 CLPB RASSF9 RSAD2 FPR3

Decreased expression (93):
EBF4, DCAF12L1, MMP26, MST1, DNAH10, SLC46A1, ABCB1, PHETA1, KLC3, RRAS, BMX, LDHC, IRF8, C11orf16, HHEX, RASSF10, SACK1A, DCAF4L1, SP100, LOC105378220, FLI1, NWD2, IRX3, TUBB8, TNFRSF14,
PADI1, POM121L2, IL9R, LSMEM1, LAMB3, MPIG6B, SEL1L2, CPNE8-AS1, FBXO40, SLC45A4, TMEM234, TACSTD2, CIROZ, BHMT, C7orf57, PRDM6, PROZ, SPRR2F, ATP6AP2, ANO6, ZNF518B, NIN, EIF3M, SEH1L, TRIM41,
NEURL1, NSMCE3, THBS2, ANKEF1, CCDC158, FBXL16, ZNF516, ILDR2, FGFR1OP2, NGRN, KCTD19, WDR5B, ZNF816, MICAL2, GPCPD1, CHIC2, PDE9A, CD320, CLCN5, MGAM, BRICD5, GRTP1, HIVEP2, PIGBOS1, TRIB2,
CFAP90, GRK4, FHIP2A, ZFP62, RASL12, SKAP1, CREG1, DGCR6, TMEM130, POLR2J2, HNRNPC, COX6B2, TMC1, RAPGEF4, BAG5, LIPI, IFNGR2, MAP7D2
